Organism: Homo sapiens
Source: Enrichr library LINCS L1000 Chem Pert
Set type: genes differentially expressed after treatment with a drug or compound
Resource: https://clue.io/

Up-regulated or higher (125):
ACKR3 ADIRF ASS1 ATF3 BEX4 C1orf54 CARMIL1 CASP1 CBLB CCL8 CCNG1 CD14 CDH1 CDK7 CDKN1A CELF2 CFB COBLL1 COL4A5 COPS2 CRABP2 CRYAB CXCL10 CXCL11 CYFIP2
DCN DDB2 DDIT3 DLK1 DNAJA1 DNAJB6 EFEMP1 EIF3F EIF5A ESR1 FAM117A FAS FBLN1 FBN2 FDXR FECH FNBP1 FTH1 FXR1 GAS6 GCLC GDF15 GDPD5 GJA1 GLUL
GM2A GNA15 H1-2 H2AC6 H2BC5 HOXD1 HSP90AB1 HSPA1A HSPA4L HSPA6 HSPA8 HSPB8 IFITM1 IGF1 IL15 KIZ KRT13 LRPPRC MAOA MATN2 MECOM NEFH NPM1 NXN OLFM4
OPTN OSBPL9 P3H2 PDCD4 PDGFRL PEG3 PLAGL1 PNMA8A POLR1D PSAP PTGDS PTGER4 PTGS1 PTN QPRT RAB3GAP1 RCN1 RGCC RGS10 RGS2 RPL28 RPS27L S100A8 SCPEP1 SCUBE2
SELENBP1 SELENOP SERPINF1 SERPINH1 SESN1 SLC39A6 SNHG32 SNX2 SNX6 TMEM35A TNFRSF10B TNNC1 TOX TRIM22 TRPS1 TTC39A USP3 VWA8 WARS1 XIST YPEL5 ZC3H15 ZMAT3 ZNF165 ZSCAN18

Down-regulated or lower (137):
- ABHD2 (abhydrolase domain containing 2, acylglycerol lipase)
- ACOT7 (acyl-CoA thioesterase 7)
- ACTN1 (actinin alpha 1)
- AKAP12 (A-kinase anchoring protein 12)
- ALDH1A3 (aldehyde dehydrogenase 1 family member A3)
- AMDHD2 (amidohydrolase domain containing 2)
- ARPC5 (actin related protein 2/3 complex subunit 5)
- ASF1B (anti-silencing function 1B histone chaperone)
- ASPM (assembly factor for spindle microtubules)
- AURKB (aurora kinase B)
- BCAR3 (BCAR3 adaptor protein, NSP family member)
- C7 (complement C7)
- CAB39 (calcium binding protein 39)
- CALML5 (calmodulin like 5)
- CAPN2 (calpain 2)
- CARHSP1 (calcium regulated heat stable protein 1)
- CBFB (core-binding factor subunit beta)
- CCDC85B (coiled-coil domain containing 85B)
- CCNA2 (cyclin A2)
- CCND1 (cyclin D1)
- CCNE2 (cyclin E2)
- CCNF (cyclin F)
- CD9 (CD9 molecule)
- CDC25A (cell division cycle 25A)
- CDC25B (cell division cycle 25B)
- CDC6 (cell division cycle 6)
- CDK2 (cyclin dependent kinase 2)
- CDKN3 (cyclin dependent kinase inhibitor 3)
- CEMIP2 (cell migration inducing hyaluronidase 2)
- CENPF (centromere protein F)
- CENPU (centromere protein U)
- CEP55 (centrosomal protein 55)
- COL6A1 (collagen type VI alpha 1 chain)
- CRIP2 (cysteine rich protein 2)
- CSGALNACT1 (chondroitin sulfate N-acetylgalactosaminyltransferase 1)
- CXCL1 (C-X-C motif chemokine ligand 1)
- DCBLD2 (discoidin, CUB and LCCL domain containing 2)
- DKK1 (dickkopf Wnt signaling pathway inhibitor 1)
- DTL (denticleless E3 ubiquitin protein ligase adapter)
- DUSP4 (dual specificity phosphatase 4)
- DUSP6 (dual specificity phosphatase 6)
- EGR3 (early growth response 3)
- ELK3 (ETS transcription factor ELK3)
- EMP1 (epithelial membrane protein 1)
- ENC1 (ectodermal-neural cortex 1)
- ENDOD1 (endonuclease domain containing 1)
- EREG (epiregulin)
- ETV1 (ETS variant transcription factor 1)
- ETV5 (ETS variant transcription factor 5)
- FABP5 (fatty acid binding protein 5)
- FABP7 (fatty acid binding protein 7)
- FEN1 (flap structure-specific endonuclease 1)
- FOSL1 (FOS like 1, AP-1 transcription factor subunit)
- FOXM1 (forkhead box M1)
- FZD7 (frizzled class receptor 7)
- GATM (glycine amidinotransferase)
- GINS2 (GINS complex subunit 2)
- GLRX (glutaredoxin)
- H1-0 (H1.0 linker histone)
- H2AX (H2A.X variant histone)
- HJURP (Holliday junction recognition protein)
- HLA-DMA (major histocompatibility complex, class II, DM alpha)
- HMGA2 (high mobility group AT-hook 2)
- ICMT (isoprenylcysteine carboxyl methyltransferase)
- IER2 (immediate early response 2)
- IER3 (immediate early response 3)
- IGFBP3 (insulin like growth factor binding protein 3)
- IGFBP5 (insulin like growth factor binding protein 5)
- IGHM (immunoglobulin heavy constant mu)
- IL1R1 (interleukin 1 receptor type 1)
- IRS2 (insulin receptor substrate 2)
- ITGA6 (integrin subunit alpha 6)
- ITGB5 (integrin subunit beta 5)
- JADE2 (jade family PHD finger 2)
- JAG1 (jagged canonical Notch ligand 1)
- KIF14 (kinesin family member 14)
- LEF1 (lymphoid enhancer binding factor 1)
- LIF (LIF interleukin 6 family cytokine)
- LMO4 (LIM domain only 4)
- MALL (mal, T cell differentiation protein like)
- MARCKSL1 (MARCKS like 1)
- MGP (matrix Gla protein)
- MKI67 (marker of proliferation Ki-67)
- MLLT11 (MLLT11 transcription factor 7 cofactor)
- MLPH (melanophilin)
- MMD (monocyte to macrophage differentiation associated)
- MYBL1 (MYB proto-oncogene like 1)
- MYBL2 (MYB proto-oncogene like 2)
- NEIL3 (nei like DNA glycosylase 3)
- NES (nestin)
- NET1 (neuroepithelial cell transforming 1)
- NPTX1 (neuronal pentraxin 1)
- NPY (neuropeptide Y)
- NQO1 (NAD(P)H quinone dehydrogenase 1)
- NRGN (neurogranin)
- NRP1 (neuropilin 1)
- PCSK1 (proprotein convertase subtilisin/kexin type 1)
- PDLIM5 (PDZ and LIM domain 5)
- PHLDA1 (pleckstrin homology like domain family A member 1)
- PHLDA2 (pleckstrin homology like domain family A member 2)
- PLAT (plasminogen activator, tissue type)
- PLEC (plectin)
- PLK1 (polo like kinase 1)
- PLPP2 (phospholipid phosphatase 2)
- PMP22 (peripheral myelin protein 22)
- POLD4 (DNA polymerase delta 4, accessory subunit)
- POLE2 (DNA polymerase epsilon 2, accessory subunit)
- PRKACB (protein kinase cAMP-activated catalytic subunit beta)
- PRSS3 (serine protease 3)
- PTPN12 (protein tyrosine phosphatase non-receptor type 12)
- RFC2 (replication factor C subunit 2)
- RRM2 (ribonucleotide reductase regulatory subunit M2)
- SERPINE2 (serpin family E member 2)
- SLC20A1 (solute carrier family 20 member 1)
- SLC37A4 (solute carrier family 37 member 4)
- SMAGP (small cell adhesion glycoprotein)
- SOX9 (SRY-box transcription factor 9)
- SPARC (secreted protein acidic and cysteine rich)
- SPRY2 (sprouty RTK signaling antagonist 2)
- SPRY4 (sprouty RTK signaling antagonist 4)
- SRSF1 (serine and arginine rich splicing factor 1)
- STX1A (syntaxin 1A)
- TCL1A (TCL1 family AKT coactivator A)
- TCN1 (transcobalamin 1)
- TGFBI (transforming growth factor beta induced)
- TIAM1 (TIAM Rac1 associated GEF 1)
- TIMP1 (TIMP metallopeptidase inhibitor 1)
- TIPARP (TCDD inducible poly(ADP-ribose) polymerase)
- TLR4 (toll like receptor 4)
- TM4SF1 (transmembrane 4 L six family member 1)
- TNC (tenascin C)
- TNFRSF21 (TNF receptor superfamily member 21)
- TRIB2 (tribbles pseudokinase 2)
- TSPAN8 (tetraspanin 8)
- TUBA4A (tubulin alpha 4a)
- TUBB4B (tubulin beta 4B class IVb)
- WWTR1 (WW domain containing transcription regulator 1)

Gene set: LJP005 A375 24H-NVP-AUY922-0.37
